DE-15-GD59_0.1uM
Homo sapiens, Harmonizome dataset NIBR DRUG-seq U2OS MoA Box Gene Expression Profiles

Dose=0.1uM (Novartis)

Set type: drug perturbation
Association: gene-drug perturbation associations by differential expression of gene following drug perturbation
Measurement: gene expression by RNA-seq

Increased expression (13):
C19orf33, OST4, APRT, MYL2, UBA52, TIMM8B, CRYAB, RPL35, RPL8, RPS19, RPL36, RPL28, PPDPF
